Organism: Rattus norvegicus
Source: Enrichr library DrugMatrix
Set type: genes differentially expressed in rat or human cells and tissues after a compound
Resource: https://ntp.niehs.nih.gov/drugmatrix/

Up-regulated or higher (288):
Aadac, Aadat, Abca8a, Abcb11, Abcb6, Abcc6, Acaa1b, Acaa2, Acad8, Acadl, Acly, Acox2, Acsl4, Actl6a, Adhfe1, Adi1, Ahcy, Akr1d1, Aldh6a1, Amfr, Ammecr1l, Ankrd13c, Anpep, Apoa2, Apoa5,
Apoc1, Arap1, Arf5, Arl1, Arl8b, Armcx3, Asgr2, Tat, Atp1b1, Atp5f1c, Atp5mc3, Atp6ap2, Avpr1a, Baat, Babam2, Bckdhb, Bkgd, Bmal1, Bsg, C18h18orf32, C9, Cavin3, Ccdc12, Cd14, Cd302,
Cd99l2, Cdh1, Cfi, Chka, Cldn3, Cmbl, Cnot9, Copa, Cops4, Cp, Cpb2, Cpeb4, Ctsh, Cul3, Cyb5a, Cyp2a2, Cyp2c22, Cyp2c6, Cyp2f4, Cyp3a18, Ddc, Decr1, Dennd5a, Dhrs1, Dhtkd1,
Diaph1, Dio1, Dnaaf9, Dnase1l3, Uox, Dpagt1, Echdc2, Eif2s1, Eif5, Emc10, Enc1, Epb41l5, Ephx2, Ethe1, Fabp7, Fads1, Fads2, Fasn, Fkbp11, Fndc3a, Fstl1, Fth1, Furin, Gamt, Gck,
Gfm1, Gmppa, Golga7, Grpel1, Gsta2, Gsta3, Gstp1, Gstt3, Haao, Hao2, HIAT1, Hp, Hpn, Hprt1, Hspa13, Hspe1, Inmt, Isyna1, Itih4, Ivns1abp, Kansl1l, Kdelr2, Kgd4, Khk, Klf9,
Lamp1, Lamtor2, LOC302085, LOC679725, Lrp1, Lsr, Lurap1l, Lypla1, Macrod1, Mal2, Manba, Map4k3, Marchf6, Mat1a, Mat2b, Mcee, Mgat4b, Minpp1, Mpc1, Mrpl16, Mrpl53, Mrpl9, Mrps33, Mtarc1, Mtarc2,
Mtch2, Myadm, Myh9, Naxd, Naxe, Ndufa10l1, Ndufa5, Ndufb11, Nek7, Cbfb, Nipsnap1, Nipsnap3a, Nit2, Nr1h4, Nrbp2, Nsun2, Nupr1, Oas1k, Orm1, P4hb, Pah, Pbld1, Pcca, Pccb, Pck1,
Pdia4, Pdk1, Pemt, Pfkfb1, Pitpnb, Plekhf1, Pmpca, Polg2, Prdx4, Prodh2, Psmb10, Psmb3, Psmb7, Psme2, Pyroxd2, Rab11a, Rab29, Rarres2, Retreg1, RGD1309362, RGD1564906, Rida, Rmnd5a, Rnf10, Rnf128,
Rnf139, Rnf8, Rpl10, Rpl12, Rpl23, Rpl39, Rpl6, Rps15, Rps19, RT1-Da, S100a9, Samm50, Sar1b, Scp2, Sdf2l1, Sdhb, Sds, Sec11a, Sec22b, Sec23b, Selenof, Selenop, Sephs1, Serp1, Serpina10,
Serpina11, Serpina3m, Serpina3n, Sft2d1, Sft2d2, Slc19a2, Slc2a2, Slc37a4, Slc38a2, Slc40a1, Slco2b1, Smim14, Sod2, Sorbs2, Sparc, Spcs3, Srsf11, Srsf5, Ssr2, Ssr3, St3gal6, Stag1, Stau1, Stbd1, Stt3b,
Tbc1d22b, Tbca, Tbce, Tcea3, Tfrc, Thnsl2, Tm9sf2, Tmed7, Tmed9, Tmem176a, Tmem205, Tmem256, Tob2, Tram1, Trpm7, Tspan12, Tst, Ttn, Txn1, Tyrobp, Ube2b, Ube2l6, Ubl3, Ubl4a, Ugdh,
Ugt2b15, Use1, Uso1, Usp18, Usp38, Washc5, Wbp2, Wfdc2, Yipf1, Zdhhc16, Zfand6, Zfp189, Zfp260

Down-regulated or lower (312):
Abhd2 Abtb2 Acox1 Acsl1 Acta2 Acy1 Adh1c Adora3 Adtrp Agpat2 Agt Akap4 Akr1c14 Akr7a3 Alad Alb Aldh3a2 Amacr Anapc5 Ang Ankrd46 Apcs Apoa1 Apoe As3mt
Asgr1 Atf3 Atp2b1 Atp5f1d Atp5mc1 Atp5mf Atp5pb Atp5po Atp6v1c1 Atp6v1f Bach1 Btf3 Btg2 C1qa C1qb C1s C2 C3 C4bpb Ca3 Calm2 Cbs Ccl6 Cd74 Cdc42
Cdh17 Cept1 Ces1c Cfl1 Chpt1 Churc1 Cideb Cisd1 Cisd3 Cltc Clu Commd6 Comt Coq3 Cox5a Cpt1a Cr1l Creg1 Crot Crym Csrp1 Cth Ctsc Ctsl Cxcl12
Cxxc5 Cyp1a2 Cyp2c11 Cyp2e1 Cyp3a23-3a1 Cyp3a9 Cyp51 Dgat2 Dhrs3 Dmgdh Dstn Dusp11 Ebp Eci3 Eef1b2 Eef1g Ehhadh Ei24 Eif3h Enpep Ephx1 Esd Etfb F10 Faap24
Fah Fam162a Fam32a Fbp1 Fbxw5 Fcgrt Fetub Fgb Fh Ftcd G0s2 G6pc1 Gabarap Gc Gchfr Gckr Gclm Ghdc Gjb1 Glod5 Glul Gnmt Grhpr Gstm1 Gys2
Hacl1 Hadhb Hal Hibadh Hmgcs1 Hmgn1 Hsbp1 Hsd17b12 Hsd17b6 HSD3B Hspa5 Hspa8 Ibsp Icam1 Id2 Idi1 Ifrd1 Inhbe Insig2 Isca2 Itih3 Kcna2 Pnp Lage3 Lamp2
Ldha Ldhal1 Lgals8 Lipc Lman1 Lmbrd1 LOC120101643 LOC120102456 Lrpprc Ltap1 Luc7l2 Lypla2 Manf Map2k5 Masp2 Mbl1 Mdh2 Mgat3 Mgst1 Mif Mpst Mrpl18 Mrpl27 Mrps5 Msmo1
Ndfip1 Ndufa3 Ndufb10 Ndufb7 Ndufs6 Nedd8 Nfe2l2 Nfib Ninj1 Nlgn2 Nme2 Nomo1 Npc2 Nptxr Nr1h3 Nrep Oaf Os9 Osgin1 Otc P2ry2 Pacc1 Paics Papss2 Pecr
Perp Pfdn5 Pgam1 Pgap6 Pgk1 Pgrmc2 Phlda3 Pigr Plpp3 Pon1 Pon2 Popdc2 Ppdpf Prdx1 Prelid1 Prph Psma4 Psma6 Psmc1 Psmd2 Psmd4 Ptpn11 Pts Pttg1ip Rab5if
Rack1 Rad23b Raly Ran Rbis Rbm8a Rbp1 Rdh7 Retsat RGD1561181 RGD1565157 Rnase4 Rnaset2 Rnf130 Rpl10a Rpl29 Rpl32 Rpl35a Rps10 Rps11 Rps17 Rps20 Rps3a Rps5 Rps8
Rpsa Sdc2 Sdf4 Sdhd Secisbp2l Sert1 Shfl Sigmar1 Slc16a1 Slc22a7 Slc25a20 Slc25a3 Slc25a30 Slc34a2 Slc38a3 Slc39a4 Slc6a13 Slpi Smad5 Smpd1 Snrpel1 Snw1 Sod1 Spp2 Srd5a1
Ssna1 Stac3 Stard10 Stmn1 Sts Suclg1 Sult1a1 SULT1C1 Sult1e1 Sult2a1 Sypl1 Tacr1 Taldo1 Tcp1 Tgm2 Timm10 Timm8a1 Tm4sf4 Tmbim6 Tmem150a Tpt1 Tsc22d1 Tspan31 Ttc13 Tubb4b
Ubqln1 Ugp2 Uqcrc2 Uqcrh Urah Urod Vdac3 Vmp1 Vtn Wbp1l Ybx1 Zfp36l1

Set: Isoeugenol-1560 mg/kg in CMC-Rat-Liver-5d
